Organism: Homo sapiens
Source: Harmonizome dataset CMAP Signatures of Differentially Expressed Genes for Small Molecules
Set type: small molecule perturbation
Association: gene-small molecule associations by differential expression of gene following small molecule perturbation
Measurement: gene expression by microarray

Increased expression (100):
TRIL TAS2R10 IQCC NFATC3 SLC35D1 MAPRE2 DLL3 DNASE1 CD177 STRN3 BRAP FNDC11 HYAL1 CDC42BPA ANKRD55 ATP6V0A1 GPR22 MR1 CASP2 ABCC3 DOK4 ZNF155 CHRNB2 CRMP1 SLC48A1
KRT83 GLYR1 ZFP36L1 CAPN9 HTR3A CDK13 UTP14A SOCS7 DGCR8 HOXD11 GPR3 ITGA3 FZR1 POMT2 CEP41 NAA80 HCG4B ERP44 FMO5 TRAF3IP3 ZNF280A CRAT NFKBIB CD58 SAFB2
GABBR1 KLF12 ARTN GASK1B FLNC L3MBTL1 CACNB2 STMN1 LINC00216 SUGP1 CDK12 TFAP2A RPS6KA2 CFAP70 CD1A SPTLC3 KCNS1 GNL3L RAB35 WLS XK FKRP ZNF76 RRBP1 HLA-DOA
PARD6B BTBD7 SLC19A1 HIF3A RAD52 NPR1 PDE3B COL11A2 RABGAP1 CYP2D6 SLC66A1 CLSTN3 KDM8 NF1 ZNF286A TMEM8B GPER1 FBXW10B MRAS KCNG1 HOXA10 ONECUT2 DTX3 FGF12 HOXB2

Decreased expression (96):
- A1CF (APOBEC1 complementation factor)
- ADAP2 (ArfGAP with dual PH domains 2)
- ADRA2C (adrenoceptor alpha 2C)
- AGO1 (argonaute RISC component 1)
- ANKRD36 (ankyrin repeat domain 36)
- APOC4 (apolipoprotein C4)
- ARMCX2 (armadillo repeat containing X-linked 2)
- ASPN (asporin)
- BET1L (Bet1 golgi vesicular membrane trafficking protein like)
- BMP4 (bone morphogenetic protein 4)
- C10orf95 (chromosome 10 open reading frame 95)
- C1orf105 (chromosome 1 open reading frame 105)
- CAMK1D (calcium/calmodulin dependent protein kinase ID)
- CCDC25 (coiled-coil domain containing 25)
- CDADC1 (cytidine and dCMP deaminase domain containing 1)
- COLGALT1 (collagen beta(1-O)galactosyltransferase 1)
- CUL9 (cullin 9)
- CYP17A1 (cytochrome P450 family 17 subfamily A member 1)
- CYP2J2 (cytochrome P450 family 2 subfamily J member 2)
- CYP4F12 (cytochrome P450 family 4 subfamily F member 12)
- DGCR11 (DiGeorge syndrome critical region gene 11)
- DGKD (diacylglycerol kinase delta)
- DSE (dermatan sulfate epimerase)
- EFNA3 (ephrin A3)
- EGFL7 (EGF like domain multiple 7)
- FADS2 (fatty acid desaturase 2)
- FBXO2 (F-box protein 2)
- FBXO31 (F-box protein 31)
- FLT4 (fms related receptor tyrosine kinase 4)
- FUT4 (fucosyltransferase 4)
- GATA4 (GATA binding protein 4)
- GFI1 (growth factor independent 1 transcriptional repressor)
- GIT1 (GIT ArfGAP 1)
- GMPR (guanosine monophosphate reductase)
- GNA14 (G protein subunit alpha 14)
- GNG13 (G protein subunit gamma 13)
- GNG7 (G protein subunit gamma 7)
- GPATCH3 (G-patch domain containing 3)
- GSTT4 (glutathione S-transferase theta 4)
- HOXC5 (homeobox C5)
- HROB (homologous recombination factor with OB-fold)
- IFT54 (intraflagellar transport 54)
- IL17RB (interleukin 17 receptor B)
- IL1RAPL2 (interleukin 1 receptor accessory protein like 2)
- INO80D (INO80 complex subunit D)
- INPP5J (inositol polyphosphate-5-phosphatase J)
- IRF9 (interferon regulatory factor 9)
- ITGA2 (integrin subunit alpha 2)
- JHY (junctional cadherin complex regulator)
- JUNB (JunB proto-oncogene, AP-1 transcription factor subunit)
- KANSL1L (KAT8 regulatory NSL complex subunit 1 like)
- KBTBD11 (kelch repeat and BTB domain containing 11)
- KRI1 (KRI1 homolog)
- LIN7B (lin-7 cell polarity scaffold B)
- LZTR1 (leucine zipper like post translational regulator 1)
- MALL (mal, T cell differentiation protein like)
- MAPK8 (mitogen-activated protein kinase 8)
- MAST3 (microtubule associated serine/threonine kinase 3)
- MEFV (MEFV innate immunity regulator, pyrin)
- MFSD12 (major facilitator superfamily domain containing 12)
- MMP15 (matrix metallopeptidase 15)
- MYOZ3 (myozenin 3)
- NEAT1 (nuclear paraspeckle assembly transcript 1)
- NPM3 (nucleophosmin/nucleoplasmin 3)
- PCDHA6 (protocadherin alpha 6)
- PDE12 (phosphodiesterase 12)
- PIM2 (Pim-2 proto-oncogene, serine/threonine kinase)
- PLEKHO2 (pleckstrin homology domain containing O2)
- PPP2R3B (protein phosphatase 2 regulatory subunit B''beta)
- PTPN14 (protein tyrosine phosphatase non-receptor type 14)
- QPCTL (glutaminyl-peptide cyclotransferase like)
- RASSF8 (Ras association domain family member 8)
- RNF126P1 (ring finger protein 126 pseudogene 1)
- RPAP1 (RNA polymerase II associated protein 1)
- SETD1A (SET domain containing 1A, histone lysine methyltransferase)
- SIX1 (SIX homeobox 1)
- SLC12A9 (solute carrier family 12 member 9)
- SLC17A2 (solute carrier family 17 member 2)
- SLC3A1 (solute carrier family 3 member 1)
- SLC67A1-AS (SLC67A1 antisense RNA)
- SYBU (syntabulin)
- TH (tyrosine hydroxylase)
- THBS3 (thrombospondin 3)
- THRB (thyroid hormone receptor beta)
- TMEM45A (transmembrane protein 45A)
- TONSL (tonsoku like, DNA repair protein)
- TRDMT1 (tRNA aspartic acid methyltransferase 1)
- TRPV1 (transient receptor potential cation channel subfamily V member 1)
- TSGA10 (testis specific 10)
- UBQLN4 (ubiquilin 4)
- UNC93B1 (unc-93B1 regulator of TLR signaling)
- VPS9D1 (VPS9 domain containing 1)
- XDH (xanthine dehydrogenase)
- ZCWPW1 (zinc finger CW-type and PWWP domain containing 1)
- ZNF16 (zinc finger protein 16)
- ZNF571 (zinc finger protein 571)

Gene list: indoprofen-3345
